Organism: Mus musculus
Source: Enrichr library RNAseq Automatic GEO Signatures Mouse
Set type: genes differentially expressed between conditions of a GEO RNA-seq study

Up-regulated or higher (250):
Gsdmc4, Mbnl1, Frrs1, Ddx17, Src, Klhl41, Dynlt5, Ankle1, Erp27, Cast, Zfp710, Slfn9, Fads6, Etfrf1, S100a14, Ccdc167, Casp4, E2f2, Trim56, Tmem243, Slc18a1, Hbp1, Mettl27, Dnhd1, Prr13,
Fbxo48, Mip, Fzd8, Hspa1a, Aim2, RP23-145I16.3, Col12a1, Cfd, Tpm4, Neil3, Ccdc17, Wdr31, Nlrp2, Herc6, Ribc1, Trnau1ap, Arrdc4, Slc38a6, Cldn15, Gas7, A630001G21Rik, Ypel5, Hacd4, Hmgxb4, Aipl1,
Marchf2, Txnl4b, Nlrc4, Anxa1, Gm6293, Tnfaip8l1, Pira13, Fancg, Tchh, Dmac2l, Atp6-ps, Cped1, Ypel1, Ak8, Ccdc78, Chkb, Hp1bp3, Rnasel, Spaca9, GM9864, Prox2, Lyrm2, Ryr1, Gm14569, Cachd1,
Tpcn1, Zfp934, Tspan12, Syk, Ttyh3, Misp, Msantd1, Rfx2, Kif23, Mxd4, Recql, Gm7776, Cstad, Fkbp15, Gns, Lrp4, Gabarap, Zfp784, Gm5174, Tcf19, Stmn1, Tincr, Gm12138, Xkr5, Trim17,
Pgghg, Cep15, Gm18782, Ttll3, Cd300c2, Lilra6, Asic1, Txnip, Pcyox1l, Usp11, Gm15931, Saal1, Prkacb, Gm20518, Natd1, Ccdc32, Ncf4, Ap5s1, Sec11c, Spock3, Reps2, Tmcc3, Clock, Ifit3, Dnajb5,
Primpol, Nup210l, Lrrc36, Stag1, Pcdhb19, Slc20a1, 1700001J11Rik, Senp1, Thap6, Isoc2b, Klf11, Pcdhgb4, Ak7, Zfp968, Gm12311, Fam120c, Sgip1, Cxcr3, Tigd3, Casp2, Slc26a10, Nfyc, 4930579G24Rik, Apc2, Slc15a3,
Cstpp1, Paip2b, Prr29, Slc49a4, Ighv1-41, Selenop, Armc3, Tlr13, 3110001I22RIK, Clec5a, Cdhr4, 1700029H14Rik, Lrrc51, Dynlt1-ps1, Oga, Acer1, Plekha6, Ulbp1, D3Ertd751e, Mpv17, Aldh3b1, Gm20695, Meaf6, Ska2, Epc1,
Trim12a, Gm20661, Afdn, Ccdc12, Sez6l2, Kit, Ifit2, Ccdc138, S100a13, Abca9, Dnase1, Gm9974, Mtrfr, Tmem129, H2az2, Rapgef5, AC109138.1, Pramel3b, Rp1, Pkib, Mxd3, Grap, Carns1, Dnajc3, Nkpd1,
H3f3a-ps2, Cox20, Fgf1, Guca1b, Akr1e1, Fbl-ps2, Fmo1, Noct, Grin3b, Nme3, Slc8b1, Tmem50b, Inpp5k, Hsd17b11, Wdr76, Hmgn2-ps, Pomc, Enox2, Smim7, Akna, Dbndd2, RP23-121M22.6, Mplkip, Pdrg1, Arf2,
Ccng2, Ca15, Proz, Mfrp, Apold1, Drp2, Plin2, Mroh2a, Cdkn2c, E2f7, Rab3gap1, Xntrpc, Agap2, Gal3st4, Lats2, Ccdc82, Dpp7, Opn3, Cpne8, Glipr1l1, Sfn, Mmp11, AU021092, Slc13a3, Or2v1

Down-regulated or lower (250):
1700064H15Rik, 1700123O20Rik, 2310061I04Rik, A130010J15Rik, Abca2, Abcc1, Acad9, Acbd4, Acot8, Adarb2, Adgrl1, Agtpbp1, Akr7a5, Alb, Aldh18a1, Amacr, Aqp9, Asnsd1, Atad3a, Atg2b, Atp13a1, Bltp3a, Bola1, Bri3bp, Btn2a2,
Bzw2, Calr3, Card19, Cars1, Cbr4, Ccdc122, Ccdc22, Ccnd2, Ccnt2, Cd59b, Cdc7, Cep104, Chdh, Clcf1, Clic4, Cmah, Coa8, Cog2, Comtd1, Cox6a2, Cox7a2l, Csf1, Ctf2, Cth, Ddn,
Ddx5, Dgkg, Dio2, Dip2a, Dlat, Dnaaf5, Dync2h1, Dync2i2, Emc6, Entpd6, Esrra, Erf, Ext2, Fam185a, Fkbp11, G6pc3, Galns, Gars1, Gde1, Glb1, Gm10171, Gm10275, Gm11398, Gm27029, Gm4332,
Gm7536, Gm9385, Gnl3, Gpr171, Gpt2, Gstcd, Gtf3c1, Guk1, H13, H3c14, H4c9, Hk3, Hook2, Htt, Iars2, Icmt, Ifitm3, Ifrd2, Igbp1, Il12rb1, Ints13, Irf2bpl, Jade2, Jund, Kdm5c,
Lcmt1, Lrrc42, Lrsam1, Lsg1, Lzic, Lzts2, Man2c1, Mdn1, Megf8, Mex3a, Mfng, Mfsd2a, Mgat4b, Mmab, Mnd1, Mogs, Mpc1, Mrgbp, Mri1, Mrps16, Mt2, Mta1, Mtfp1, Mthfd2, Mvd,
Mvk, Mycbp2, Nars2, Ndufaf4, Nek4, Nenf, Nf1, Ninj1, Nle1, Nme4, Noc2l, Nop56, Npm3, Nprl3, Nudt9, Nxn, Otogl, Oxnad1, P4ha1, Padi4, Pck2, Pcsk7, Pdcd2, Pex6, Pfkp,
Phf10, Phgdh, Pik3c2b, Pik3r2, Plxna3, Pogk, Poglut1, Poldip2, Ppid, Prdx3, Prpsap1, Prr7, Pus7, Rabepk, Rabl6, Rack1, Rad51d, Rae1, Ralgapa2, Ralgapb, Rapgef3, Rftn1, Rpl12, Rpl13, Rpl14,
Rpl15-ps3, Rpl17, Rpl18, Rpl22, Rpl23a, Rpl26, Rpl27a, Rpl32, Rpl34, Rpl35, Rpl35a, Rpl38, Rps13, Rps14, Rps15a, Rps18, Rps19, Rps20, Rps21, Rps27, Rps27a, Rps3, Rps4x, Rps5, Rps6,
Rps8, Rrp1b, Rtel1, Rtn4r, Sars1, Scrn2, Shb, Skic3, Slc16a1, Slc19a1, Slc1a4, Slc20a2, Slc2a1, Slc3a2, Slc4a7, Slc5a3, Slc6a9, Slc7a1, Slc7a5, Slc7a7, Spns3, Spryd7, Stc2, Stk25, Synj2,
Tacc2, Tarbp1, Tars2, Them6, Timcc, Timp2, Tmed1, Tmem147, Trap1, Trib3, Trmt1, Tspan4, Ttc3, Txnl4a, Tysnd1, Ufsp2, Vars1, Vars2, Xrcc5, Yars1, Ydjc, Zc3h6, Zfp346, Zfp36l1, Zkscan1

Set: Rn2 24Hrs 48Hrs Ddx5 GSE53599 1
Study: GSE53599
